# SA-1460032

Organism: Homo sapiens
Source: Enrichr library LINCS L1000 Chem Pert Consensus Sigs
Set type: genes differentially expressed after treatment with a drug or compound
Resource: https://maayanlab.cloud/sigcom-lincs/#/Download

Up-regulated or higher (243):
DNAJA3, ZNF264, TMEM255A, FOLR1, SCAND1, RNF167, S100A12, HIC2, IKZF1, RGS4, SERPINB9, XPNPEP1, PLEKHA5, HMGN3, APOB, DEPTOR, NPIPB3, CNN2, SEZ6L2, ST13, SEPHS2, RAD9A, CASP1, NTRK2, BTN3A1,
AFF1, TECR, ITGB7, CITED2, CLIC5, ADH5, HMOX1, OSER1, CD55, OAT, TXNIP, LAPTM4B, DMBT1, SCUBE2, OLFM4, TSPAN8, TMEM164, ZBED5, MSN, MCUR1, SCGB1D2, MDM2, RAP1B, UBE2A, ELF1,
GALC, TMEM45A, METTL9, NLRP2, PLAC8, TFF3, F2RL1, TIMM9, TOR3A, KRT16, ARNT2, BMP2, DPEP1, ATP8B1, FZD6, DSC1, ANAPC13, HNRNPD, CD40, CDH1, ZNF721, FZD5, COPS2, CXADR, MRS2,
LGALSL, CEACAM1, SELL, SST, MFAP3L, ADAT1, ATP5F1D, SLC7A7, HSPA9, CA2, GDF3, ANO1, ACAT2, CXCL12, NID1, SP140L, UBE2C, LIN28A, FZD10, ID1, POU2AF1, HEY1, GPM6B, BTG3, TLE1,
CLCA2, SLAMF7, EDNRA, SP2, LAMP1, REEP1, TMC5, ZNF160, APOBEC3G, DSG1, SCGB2A1, ADGRG6, NTS, HNRNPH1, PSMD2, GPX4, ITGA4, GJA1, HSPA1A, FBXW12, RPS27L, CNOT7, ITGA6, RRAS2, CUTA,
BIRC3, MX1, IRF7, MMP11, FSCN1, FLNA, SPINK5, STK17A, CDC20, CXCL11, ZRSR2, GCH1, PRKCB, SLC30A1, TGFB1, ATP9A, SMC1A, RCOR3, MPPED2, WFS1, RAPGEF2, MDFIC, LRRC17, GOLM1, CNIH4,
LY6E, SDC1, SLC4A1, ALDOA, SFRP1, THAP11, ADNP, GSPT2, TFAP2A, LSM5, PNN, BANK1, DLX5, MT1F, NR4A2, TRIM22, COL10A1, CST1, GPATCH8, DNMT3B, GIMAP6, HBD, JCHAIN, PYCARD, CDSN,
LXN, ID4, CXCL14, TNS3, DNAJB1, ARG2, ALDH3B2, ZFP36L2, CRISP3, CTSV, PLA2G15, SEPHS1, LAMP5, LY6G6C, RGS1, HMG20B, PRDX2, TMEM63A, DKK3, PRKCSH, WIF1, GDF15, RUNX3, ETS2, ID3,
YTHDF1, HACD2, ZNF586, DTL, SRGN, LST1, KDM6A, ALDH2, MN1, SELENOW, RRAD, SLC6A14, TRAM1, CADM1, PPBP, ADD3, RPP38, HOXB7, MINPP1, GALNT10, DGAT1, ZNF587, INAVA, ALB, METRN,
OMD, APOA2, DEFB1, SHC1, IRF8, FZD2, GSTP1, NID2, HSPH1, MDK, CAMSAP2, EPHA3, SCGB2A2, EBP, MYLIP, PIK3R4, RTN1, FRZB

Down-regulated or lower (246):
ABAT, ABCA1, ABL1, ACACA, ACP6, ACSL1, ACSS3, ACTC1, ACYP2, ADA, ADAM9, ADAMTS1, AGAP1, AKR1C1, AKR1C2, AKR1C3, ALDH1A3, ALDH3A2, AMACR, ANKRD27, APOD, APPBP2, ARRB2, ASCL1, ASNS,
ASRGL1, ASS1, ATF3, ATP2A2, B4GALT5, BASP1, BCL6, BHMT2, BIK, BPIFA1, C1S, CAMK2N1, CAMKK2, CAPZB, CBX6, CCDC88A, CCL18, CCL2, CD14, CD84, CDH2, CHI3L2, CHL1, CHN2, CHRNA1,
CLCA1, CLDN4, CLDN7, CLIC4, CLTC, CMAS, CNTNAP1, COL1A2, CPB1, CPD, CRYAB, CST7, CTSZ, CXCL8, CYP1B1, CYP26B1, CYP27A1, DDAH1, DDX3Y, DMXL2, DNAJC12, DOK5, DUSP2, EFHD1, EFR3A,
EIF1AY, ELOVL5, EMP1, EMX2, ENPP2, EPB41L3, EPN2, EVI5, F3, F8, FABP7, FAM107A, FAM114A1, FBXW2, FLOT1, FNBP1, FUCA1, GADD45G, GALNT14, GALNT7, GFAP, GLUL, GNAI1, GNAS, GPRC5A,
HACD1, HEG1, HS3ST1, HS3ST2, ICA1, IL17RB, IL1R1, IPO13, ITM2A, KCND3, KCNMB1, KCTD12, KCTD3, KDM5D, KIF1A, KIF1B, KIF5C, KLF9, KRT19, LGALS8, LIMCH1, LMO3, LPCAT1, LPXN, LSR,
MAMLD1, MAOA, MAOB, MAP3K5, MAP7, MB, MBTPS1, MCOLN1, MICAL2, MKNK1, MUC2, MXRA5, MYO5C, NAMPT, NDRG4, NEBL, NMU, NRCAM, NRN1, NUP85, NYNRIN, PCP4, PCSK1, PDCD6, PDE4DIP,
PDE9A, PDLIM1, PFKP, PGBD5, PKM, PLA2G7, PLAUR, PMP22, PRDX1, PRKCD, PROX1, PRSS21, PSD3, PTGDS, PTGES, PTRH2, PTX3, QPCT, RAB13, RAB27A, RAD23B, RAMP1, RARRES1, RFTN1, RGCC,
RGS10, RGS13, RHOBTB3, RNASE1, RNF130, RPA3, RPIA, RPS4Y1, S100A11, S100P, SAMD4A, SASH1, SATB2, SELENOP, SERPINA3, SERPINB2, SERPINF1, SERPING1, SLA, SLC1A1, SLC1A3, SLC26A2, SLC27A2, SLC2A6, SLC39A1,
SLC75A1, SLC7A11, SMC5, SNX10, SORBS2, SORL1, SOSTDC1, SPIB, SPINK2, SPINK4, SPRED2, SRC, SRPX2, ST18, STK39, TACC1, TACSTD2, TBC1D8, TCTA, TENT5A, TES, THBS4, THEMIS2, TIMP1, TLR4,
TMOD1, TPCN1, TPSAB1, TPSB2, TRAF3, TRIP13, TSEN2, TSPAN1, TTC39A, TUBB6, TXN, TXNRD1, UBE3C, UGT2B17, WASL, WDR19, WSB2, ZBTB16, ZIC1, ZNF185, ZW10
